Organism: Homo sapiens
Source: Harmonizome dataset Tahoe Therapeutics Tahoe 100M Perturbation Atlas
Set type: drug perturbation
Association: gene-drug perturbation associations by differential expression of gene following drug perturbation
Measurement: gene expression by RNA-seq

Increased expression (100):
- GBE1 (1,4-alpha-glucan branching enzyme 1)
- MYH9 (myosin heavy chain 9)
- EEF2 (eukaryotic translation elongation factor 2)
- LPP (LIM domain containing preferred translocation partner in lipoma)
- FLNA (filamin A)
- FNDC3B (fibronectin type III domain containing 3B)
- UBE2E2 (ubiquitin conjugating enzyme E2 E2)
- ITPR3 (inositol 1,4,5-trisphosphate receptor type 3)
- PAX8 (paired box 8)
- PRELID2 (PRELI domain containing 2)
- PLEC (plectin)
- WWC1 (WW and C2 domain containing 1)
- HSP90AB1 (heat shock protein 90 alpha family class B member 1)
- HIVEP2 (HIVEP zinc finger 2)
- HSP90AA1 (heat shock protein 90 alpha family class A member 1)
- APP (amyloid beta precursor protein)
- SPTAN1 (spectrin alpha, non-erythrocytic 1)
- ZFAND3 (zinc finger AN1-type containing 3)
- SPAG9 (sperm associated antigen 9)
- BHLHE40 (basic helix-loop-helix family member e40)
- ANK2 (ankyrin 2)
- RUNX1 (RUNX family transcription factor 1)
- CREB5 (cAMP responsive element binding protein 5)
- FAT1 (FAT atypical cadherin 1)
- SMYD3 (SET and MYND domain containing 3)
- SMAD3 (SMAD family member 3)
- ABTB2 (ankyrin repeat and BTB domain containing 2)
- SHB (SH2 domain containing adaptor protein B)
- AGAP1 (ArfGAP with GTPase domain, ankyrin repeat and PH domain 1)
- SIK3 (SIK family kinase 3)
- IARS1 (isoleucyl-tRNA synthetase 1)
- RYBP (RING1 and YY1 binding protein)
- FNIP1 (folliculin interacting protein 1)
- WWOX (WW domain containing oxidoreductase)
- TRIO (trio Rho guanine nucleotide exchange factor)
- SRRM2 (serine/arginine repetitive matrix 2)
- BTAF1 (B-TFIID TATA-box binding protein associated factor 1)
- PCSK5 (proprotein convertase subtilisin/kexin type 5)
- MICAL3 (microtubule associated monooxygenase, calponin and LIM domain containing 3)
- FHIP1A (FHF complex subunit HOOK interacting protein 1A)
- TUSC3 (tumor suppressor candidate 3)
- MGAT5 (alpha-1,6-mannosylglycoprotein 6-beta-N-acetylglucosaminyltransferase)
- ARIH1 (ariadne RBR E3 ubiquitin protein ligase 1)
- GNPDA1 (glucosamine-6-phosphate deaminase 1)
- GMDS (GDP-mannose 4,6-dehydratase)
- LRPPRC (leucine rich pentatricopeptide repeat containing)
- AFF4 (ALF transcription elongation factor 4)
- FHIT (fragile histidine triad diadenosine triphosphatase)
- HSPD1 (heat shock protein family D (Hsp60) member 1)
- ANKRD17 (ankyrin repeat domain 17)
- NFKB1 (nuclear factor kappa B subunit 1)
- TFRC (transferrin receptor)
- INTS6 (integrator complex subunit 6)
- HSPA8 (heat shock protein family A (Hsp70) member 8)
- ERC1 (ELKS/RAB6-interacting/CAST family member 1)
- EPB41L2 (erythrocyte membrane protein band 4.1 like 2)
- LOC112694756 (uncharaterized LOC112694756)
- DYRK1A (dual specificity tyrosine phosphorylation regulated kinase 1A)
- DENND1A (DENN domain containing 1A)
- NUP58 (nucleoporin 58)
- GPHN (gephyrin)
- ANKRD11 (ankyrin repeat domain 11)
- CYSTM1 (cysteine rich transmembrane module containing 1)
- LRBA (LPS responsive beige-like anchor protein)
- ACTN4 (actinin alpha 4)
- PPP1R15A (protein phosphatase 1 regulatory subunit 15A)
- NF1 (neurofibromin 1)
- DYNC1H1 (dynein cytoplasmic 1 heavy chain 1)
- PTPRG (protein tyrosine phosphatase receptor type G)
- GARS1 (glycyl-tRNA synthetase 1)
- SEC24D (SEC24 homolog D, COPII component)
- YWHAG (tyrosine 3-monooxygenase/tryptophan 5-monooxygenase activation protein gamma)
- MSI2 (musashi RNA binding protein 2)
- BIRC3 (baculoviral IAP repeat containing 3)
- BIRC6 (baculoviral IAP repeat containing 6)
- EIF4A2 (eukaryotic translation initiation factor 4A2)
- SEC24A (SEC24 homolog A, COPII component)
- MACF1 (microtubule actin crosslinking factor 1)
- NGLY1 (N-glycanase 1)
- EIF4G1 (eukaryotic translation initiation factor 4 gamma 1)
- LINGO2 (leucine rich repeat and Ig domain containing 2)
- FOSB (FosB proto-oncogene, AP-1 transcription factor subunit)
- MTHFD1L (methylenetetrahydrofolate dehydrogenase (NADP+ dependent) 1 like)
- SEC31A (SEC31 homolog A, COPII component)
- SEPTIN9 (septin 9)
- TPD52 (tumor protein D52)
- EPB41L5 (erythrocyte membrane protein band 4.1 like 5)
- IRF1 (interferon regulatory factor 1)
- CLTC (clathrin heavy chain)
- GNB1 (G protein subunit beta 1)
- MPRIP (myosin phosphatase Rho interacting protein)
- ZNF638 (zinc finger protein 638)
- FRAS1 (Fraser extracellular matrix complex subunit 1)
- HNRNPC (heterogeneous nuclear ribonucleoprotein C)
- HSPA9 (heat shock protein family A (Hsp70) member 9)
- KIAA1671 (KIAA1671)
- FAM120A (family with sequence similarity 120 member A)
- USP9X (ubiquitin specific peptidase 9 X-linked)
- SND1 (staphylococcal nuclease and tudor domain containing 1)
- TBCD (tubulin folding cofactor D)

Decreased expression (100):
- DCBLD2 (discoidin, CUB and LCCL domain containing 2)
- TMSB10 (thymosin beta 10)
- MT2A (metallothionein 2A)
- GAPDH (glyceraldehyde-3-phosphate dehydrogenase)
- ZBTB20 (zinc finger and BTB domain containing 20)
- FTL (ferritin light chain)
- RPS6 (ribosomal protein S6)
- PTMA (prothymosin alpha)
- TOP2A (DNA topoisomerase II alpha)
- CCND1 (cyclin D1)
- DLC1 (DLC1 Rho GTPase activating protein)
- B2M (beta-2-microglobulin)
- MKI67 (marker of proliferation Ki-67)
- RHEX (regulator of hemoglobinization and erythroid cell expansion)
- NUCKS1 (nuclear casein kinase and cyclin dependent kinase substrate 1)
- GCC2 (GRIP and coiled-coil domain containing 2)
- TMSB4X (thymosin beta 4 X-linked)
- RPS8 (ribosomal protein S8)
- S100A6 (S100 calcium binding protein A6)
- ENO1 (enolase 1)
- TPT1 (tumor protein, translationally-controlled 1)
- SMURF2 (SMAD specific E3 ubiquitin protein ligase 2)
- UACA (uveal autoantigen with coiled-coil domains and ankyrin repeats)
- DSG2 (desmoglein 2)
- ASPH (aspartate beta-hydroxylase)
- TNRC6B (trinucleotide repeat containing adaptor 6B)
- IGFBP3 (insulin like growth factor binding protein 3)
- SMARCC1 (SWI/SNF related BAF chromatin remodeling complex subunit C1)
- LIMCH1 (LIM and calponin homology domains 1)
- ARHGAP29 (Rho GTPase activating protein 29)
- BICD1 (BICD cargo adaptor 1)
- LAMC2 (laminin subunit gamma 2)
- AHNAK (AHNAK nucleoprotein)
- PCED1B (PC-esterase domain containing 1B)
- MAML2 (mastermind like transcriptional coactivator 2)
- DSCAML1 (DS cell adhesion molecule like 1)
- TPI1 (triosephosphate isomerase 1)
- PHLDB2 (pleckstrin homology like domain family B member 2)
- RPS27A (ribosomal protein S27a)
- CBX3 (chromobox 3)
- MYL12A (myosin light chain 12A)
- RPS19 (ribosomal protein S19)
- RPS29 (ribosomal protein S29)
- S100A9 (S100 calcium binding protein A9)
- RPLP2 (ribosomal protein lateral stalk subunit P2)
- TFDP2 (transcription factor Dp-2)
- RPL32 (ribosomal protein L32)
- ZMYND8 (zinc finger MYND-type containing 8)
- UBXN4 (UBX domain protein 4)
- MIS18BP1 (MIS18 binding protein 1)
- SBF2 (SET binding factor 2)
- HSP90B1 (heat shock protein 90 beta family member 1)
- RPS12 (ribosomal protein S12)
- RPS2 (ribosomal protein S2)
- AXL (AXL receptor tyrosine kinase)
- DOCK4 (dedicator of cytokinesis 4)
- BBX (BBX high mobility group box domain containing)
- RPL26 (ribosomal protein L26)
- MINDY2 (MINDY lysine 48 deubiquitinase 2)
- SLC38A2 (solute carrier family 38 member 2)
- RPS3 (ribosomal protein S3)
- ADAM10 (ADAM metallopeptidase domain 10)
- SEPTIN7 (septin 7)
- FOXP1 (forkhead box P1)
- ITGA6 (integrin subunit alpha 6)
- KRT7 (keratin 7)
- SSH2 (slingshot protein phosphatase 2)
- PKM (pyruvate kinase M1/2)
- RPL38 (ribosomal protein L38)
- PHIP (PHIP subunit of CUL4-Ring ligase complex)
- RPL19 (ribosomal protein L19)
- RPL9 (ribosomal protein L9)
- OXR1 (oxidation resistance 1)
- RPL28 (ribosomal protein L28)
- SRGAP1 (SLIT-ROBO Rho GTPase activating protein 1)
- HMGA1 (high mobility group AT-hook 1)
- RPL31 (ribosomal protein L31)
- WASF2 (WASP family member 2)
- YWHAB (tyrosine 3-monooxygenase/tryptophan 5-monooxygenase activation protein beta)
- HMGA2 (high mobility group AT-hook 2)
- RPLP1 (ribosomal protein lateral stalk subunit P1)
- PERP (p53 apoptosis effector related to PMP22)
- RPL35A (ribosomal protein L35a)
- SCAF11 (SR-related CTD associated factor 11)
- ALCAM (activated leukocyte cell adhesion molecule)
- H3-3B (H3.3 histone B)
- WSB1 (WD repeat and SOCS box containing 1)
- RAD51B (RAD51 paralog B)
- S100A10 (S100 calcium binding protein A10)
- ELF2 (E74 like ETS transcription factor 2)
- RB1CC1 (RB1 inducible coiled-coil 1)
- RPL12 (ribosomal protein L12)
- BRCA1 (BRCA1 DNA repair associated)
- NAALADL2 (N-acetylated alpha-linked acidic dipeptidase like 2)
- OGA (O-GlcNAcase)
- SLC25A36 (solute carrier family 25 member 36)
- RICTOR (RPTOR independent companion of MTOR complex 2)
- POTEF (POTE ankyrin domain family member F)
- CENPF (centromere protein F)
- RPS15 (ribosomal protein S15)

Gene list: c-Kit-IN-1_HEC-1-A
c-Kit-IN-1 perturbation in HEC-1-A cell line (Tahoe Therapeutics)
